# LJP005 SKBR3 3H-geldanamycin-3.33

Organism: Homo sapiens
Source: Enrichr library LINCS L1000 Chem Pert
Set type: genes differentially expressed after treatment with a drug or compound
Resource: https://clue.io/

Up-regulated or higher (67):
- CASP7 (caspase 7)
- PLIN2 (perilipin 2)
- BAG3 (BAG cochaperone 3)
- S100P (S100 calcium binding protein P)
- EFEMP1 (EGF-like fibulin extracellular matrix protein 1)
- HSPA1A (heat shock protein family A (Hsp70) member 1A)
- MARCHF6 (membrane associated ring-CH-type finger 6)
- EIF1AY (eukaryotic translation initiation factor 1A Y-linked)
- SAT1 (spermidine/spermine N1-acetyltransferase 1)
- RNF13 (ring finger protein 13)
- JMJD6 (jumonji domain containing 6, arginine demethylase and lysine hydroxylase)
- HSPH1 (heat shock protein family H (Hsp110) member 1)
- IGFBP5 (insulin like growth factor binding protein 5)
- GFPT1 (glutamine--fructose-6-phosphate transaminase 1)
- TSPAN13 (tetraspanin 13)
- RHOBTB3 (Rho related BTB domain containing 3)
- GOLGB1 (golgin B1)
- CCNG2 (cyclin G2)
- SERP1 (stress associated endoplasmic reticulum protein 1)
- TMED9 (transmembrane p24 trafficking protein 9)
- NPR3 (natriuretic peptide receptor 3)
- NFATC3 (nuclear factor of activated T cells 3)
- DDIT4 (DNA damage inducible transcript 4)
- TGFA (transforming growth factor alpha)
- MBNL2 (muscleblind like splicing regulator 2)
- SUCO (SUN domain containing ossification factor)
- HLA-DQA1 (major histocompatibility complex, class II, DQ alpha 1)
- HSPB1 (heat shock protein family B (small) member 1)
- CTBS (chitobiase)
- DNAJB2 (DnaJ heat shock protein family (Hsp40) member B2)
- DNAJB1 (DnaJ heat shock protein family (Hsp40) member B1)
- H1-2 (H1.2 linker histone, cluster member)
- EIF2AK3 (eukaryotic translation initiation factor 2 alpha kinase 3)
- HSPA5 (heat shock protein family A (Hsp70) member 5)
- DDIT3 (DNA damage inducible transcript 3)
- PLPP3 (phospholipid phosphatase 3)
- TMEM176B (transmembrane protein 176B)
- GLRX (glutaredoxin)
- AKAP9 (A-kinase anchoring protein 9)
- TRA2A (transformer 2 alpha homolog)
- ACSL3 (acyl-CoA synthetase long chain family member 3)
- PROM1 (prominin 1)
- TMEM176A (transmembrane protein 176A)
- HSPA8 (heat shock protein family A (Hsp70) member 8)
- HSPA6 (heat shock protein family A (Hsp70) member 6)
- EDEM1 (ER degradation enhancing alpha-mannosidase like protein 1)
- NDRG1 (N-myc downstream regulated 1)
- H2BC8 (H2B clustered histone 8)
- RPS4Y1 (ribosomal protein S4 Y-linked 1)
- HSP90B1 (heat shock protein 90 beta family member 1)
- HSPA13 (heat shock protein family A (Hsp70) member 13)
- KDM3A (lysine demethylase 3A)
- MGAM (maltase-glucoamylase)
- TM9SF3 (transmembrane 9 superfamily member 3)
- TSPYL5 (TSPY like 5)
- MMUT (methylmalonyl-CoA mutase)
- KDM5D (lysine demethylase 5D)
- MANF (mesencephalic astrocyte derived neurotrophic factor)
- DNAJA1 (DnaJ heat shock protein family (Hsp40) member A1)
- DNAJB9 (DnaJ heat shock protein family (Hsp40) member B9)
- HERPUD1 (homocysteine inducible ER protein with ubiquitin like domain 1)
- CTH (cystathionine gamma-lyase)
- PRUNE2 (prune homolog 2 with BCH domain)
- HSP90AA1 (heat shock protein 90 alpha family class A member 1)
- AOC1 (amine oxidase copper containing 1)
- SLC27A2 (solute carrier family 27 member 2)
- LYN (LYN proto-oncogene, Src family tyrosine kinase)

Down-regulated or lower (53):
- ADAMTS1 (ADAM metallopeptidase with thrombospondin type 1 motif 1)
- AREG (amphiregulin)
- ARPC1B (actin related protein 2/3 complex subunit 1B)
- BTG2 (BTG anti-proliferation factor 2)
- CA2 (carbonic anhydrase 2)
- CASP2 (caspase 2)
- CCND1 (cyclin D1)
- CD200 (CD200 molecule)
- CD24 (CD24 molecule)
- CLU (clusterin)
- CXADR (CXADR cell adhesion molecule)
- CXCL11 (C-X-C motif chemokine ligand 11)
- CYP4B1 (cytochrome P450 family 4 subfamily B member 1)
- DCT (dopachrome tautomerase)
- EGR3 (early growth response 3)
- EIF2S3 (eukaryotic translation initiation factor 2 subunit gamma)
- EIF5A (eukaryotic translation initiation factor 5A)
- ETS2 (ETS proto-oncogene 2, transcription factor)
- FAS (Fas cell surface death receptor)
- FGFR2 (fibroblast growth factor receptor 2)
- GRB14 (growth factor receptor bound protein 14)
- GRIA2 (glutamate ionotropic receptor AMPA type subunit 2)
- HBB (hemoglobin subunit beta)
- HES1 (hes family bHLH transcription factor 1)
- ID2 (inhibitor of DNA binding 2)
- IER3 (immediate early response 3)
- IGFBP6 (insulin like growth factor binding protein 6)
- ITGBL1 (integrin subunit beta like 1)
- KRT17 (keratin 17)
- MPZL2 (myelin protein zero like 2)
- MSH6 (mutS homolog 6)
- NRN1 (neuritin 1)
- NT5E (5'-nucleotidase ecto)
- OXA1L (OXA1L mitochondrial inner membrane insertase)
- PLK1 (polo like kinase 1)
- PLP1 (proteolipid protein 1)
- PRKCD (protein kinase C delta)
- PTGDS (prostaglandin D2 synthase)
- RELN (reelin)
- RGS4 (regulator of G protein signaling 4)
- RRAS2 (RAS related 2)
- RRS1 (regulator of ribosome synthesis 1)
- SAMHD1 (SAM and HD domain containing deoxynucleoside triphosphate triphosphohydrolase 1)
- SCGB2A2 (secretoglobin family 2A member 2)
- SLPI (secretory leukocyte peptidase inhibitor)
- SPP1 (secreted phosphoprotein 1)
- SSBP1 (single stranded DNA binding protein 1)
- TFPI2 (tissue factor pathway inhibitor 2)
- TMT1A (thiol methyltransferase 1A)
- XIST (X inactive specific transcript)
- YWHAH (tyrosine 3-monooxygenase/tryptophan 5-monooxygenase activation protein eta)
- ZFP36L2 (ZFP36 like 2 zinc finger CCCH-type)
- ZNF43 (zinc finger protein 43)
